Set: Ivabradine (hydrochloride)_H4
Species: Homo sapiens
Database: Harmonizome dataset Tahoe Therapeutics Tahoe 100M Perturbation Atlas
Description: Ivabradine (hydrochloride) perturbation in H4 cell line (Tahoe Therapeutics)
Set type: drug perturbation
Association: gene-drug perturbation associations by differential expression of gene following drug perturbation
Measurement: gene expression by RNA-seq

Increased expression (100):
- HSP90AB1 (heat shock protein 90 alpha family class B member 1)
- PLOD2 (procollagen-lysine,2-oxoglutarate 5-dioxygenase 2)
- FAM13A (family with sequence similarity 13 member A)
- ENO1 (enolase 1)
- ERRFI1 (ERBB receptor feedback inhibitor 1)
- NDRG1 (N-myc downstream regulated 1)
- GBE1 (1,4-alpha-glucan branching enzyme 1)
- MYH9 (myosin heavy chain 9)
- AKAP12 (A-kinase anchoring protein 12)
- NPM1 (nucleophosmin 1)
- PCBP2 (poly(rC) binding protein 2)
- NAV2 (neuron navigator 2)
- NFE2L1 (NFE2 like bZIP transcription factor 1)
- UACA (uveal autoantigen with coiled-coil domains and ankyrin repeats)
- DGKD (diacylglycerol kinase delta)
- RPL3 (ribosomal protein L3)
- SET (SET nuclear proto-oncogene)
- COL5A1 (collagen type V alpha 1 chain)
- HELZ (helicase with zinc finger)
- ANLN (anillin, actin binding protein)
- ENO2 (enolase 2)
- BNIP3 (BCL2 interacting protein 3)
- LRRFIP1 (LRR binding FLII interacting protein 1)
- P4HA1 (prolyl 4-hydroxylase subunit alpha 1)
- CENPF (centromere protein F)
- UCHL1 (ubiquitin C-terminal hydrolase L1)
- PPFIBP1 (PPFIB scaffold protein 1)
- AHNAK (AHNAK nucleoprotein)
- TPM3 (tropomyosin 3)
- CALR (calreticulin)
- PPP1R15A (protein phosphatase 1 regulatory subunit 15A)
- BACE2 (beta-secretase 2)
- RPS3 (ribosomal protein S3)
- ZNF160 (zinc finger protein 160)
- YBX1 (Y-box binding protein 1)
- SRP54 (signal recognition particle 54)
- SDK1 (sidekick cell adhesion molecule 1)
- OGA (O-GlcNAcase)
- MCL1 (MCL1 apoptosis regulator, BCL2 family member)
- PDIA6 (protein disulfide isomerase family A member 6)
- ZC3HAV1 (zinc finger CCCH-type containing, antiviral 1)
- MAP4K4 (mitogen-activated protein kinase kinase kinase kinase 4)
- UBA6 (ubiquitin like modifier activating enzyme 6)
- PRELID2 (PRELI domain containing 2)
- MYL6 (myosin light chain 6)
- TXNIP (thioredoxin interacting protein)
- MSN (moesin)
- TIMP3 (TIMP metallopeptidase inhibitor 3)
- SLC2A1 (solute carrier family 2 member 1)
- VEGFA (vascular endothelial growth factor A)
- STC1 (stanniocalcin 1)
- SDC4 (syndecan 4)
- EYA1 (EYA transcriptional coactivator and phosphatase 1)
- PTMA (prothymosin alpha)
- EIF4A1 (eukaryotic translation initiation factor 4A1)
- CORO1C (coronin 1C)
- POTEF (POTE ankyrin domain family member F)
- HNRNPA1 (heterogeneous nuclear ribonucleoprotein A1)
- RHBDF2 (rhomboid 5 homolog 2)
- MDM2 (MDM2 proto-oncogene)
- DNAJC5 (DnaJ heat shock protein family (Hsp40) member C5)
- FNIP1 (folliculin interacting protein 1)
- SFPQ (splicing factor proline and glutamine rich)
- FAM219A (family with sequence similarity 219 member A)
- B2M (beta-2-microglobulin)
- PHC3 (polyhomeotic homolog 3)
- ABL1 (ABL proto-oncogene 1, non-receptor tyrosine kinase)
- DDIT4 (DNA damage inducible transcript 4)
- RPL4 (ribosomal protein L4)
- HSPA8 (heat shock protein family A (Hsp70) member 8)
- TNIP1 (TNFAIP3 interacting protein 1)
- PTPRD (protein tyrosine phosphatase receptor type D)
- GNAI3 (G protein subunit alpha i3)
- INSIG2 (insulin induced gene 2)
- PABPC1 (poly(A) binding protein cytoplasmic 1)
- YEATS2 (YEATS domain containing 2)
- SEC23A (SEC23 homolog A, COPII component)
- FLNB (filamin B)
- ZNF395 (zinc finger protein 395)
- HIVEP2 (HIVEP zinc finger 2)
- ZNF841 (zinc finger protein 841)
- RPL37A (ribosomal protein L37a)
- EIF4B (eukaryotic translation initiation factor 4B)
- EEF1A1 (eukaryotic translation elongation factor 1 alpha 1)
- PFKFB4 (6-phosphofructo-2-kinase/fructose-2,6-biphosphatase 4)
- IQGAP3 (IQ motif containing GTPase activating protein 3)
- MYOF (myoferlin)
- APP (amyloid beta precursor protein)
- FHIP1A (FHF complex subunit HOOK interacting protein 1A)
- PRRC2C (proline rich coiled-coil 2C)
- GYS1 (glycogen synthase 1)
- VIM (vimentin)
- HSP90AA1 (heat shock protein 90 alpha family class A member 1)
- AXL (AXL receptor tyrosine kinase)
- ADAM17 (ADAM metallopeptidase domain 17)
- KMT2C (lysine methyltransferase 2C)
- SLC2A3 (solute carrier family 2 member 3)
- KMT2E (lysine methyltransferase 2E (inactive))
- DTNA (dystrobrevin alpha)
- NGLY1 (N-glycanase 1)

Decreased expression (100):
GAPDH, HSPA5, NALF1, IGFBP3, TGFBI, EXT1, FN1, SLC7A11, TNNC1, OSMR, CXCL8, SEMA5A, RTN4, MAP1B, CD44, KYNU, INHBA, TMSB10, FNDC3B, SCFD2, RAB7A, LOX, HLA-B, SEMA3A, LMAN1,
TPM4, MAP4, ZFAND3, VCL, PDE4D, TENM3, LOC112694756, TUBB, AK1, VDAC1, ASNS, MKLN1, SBF2, RPS6, GLIS3, GPHN, SLC38A2, HIBADH, HDLBP, ARF1, IL6ST, PTPRG, TXNRD1, TTC17, IQCJ-SCHIP1,
IARS1, TPT1, CHCHD2, CCND1, TTC3, FUS, GNB1, RABGEF1, KCNQ5, PTCHD4, TNS3, LRRC49, ANTXR2, MAP1LC3B, ZCCHC7, MBD5, RPS24, MCTP2, SIPA1L1, NF1, TCF12, ZBTB20, ITGA2, CADM1, SLC38A1,
MTHFD1L, STK17A, CALU, LPP, RPLP0, LYPD6B, PHF14, RRBP1, RPL34, PTK2, PALLD, BMPR2, PDIA3, COMMD10, RPL35A, SQSTM1, CDK6, CREB5, ZSWIM6, VTI1A, ARHGAP24, SOX5, MYO9A, TPST1, RNF216
